# CPC006 HCC515 6H-sb 216763-10.0

Organism: Homo sapiens
Source: Enrichr library LINCS L1000 Chem Pert
Set type: genes differentially expressed after treatment with a drug or compound
Resource: https://clue.io/

Up-regulated or higher (31):
- ABCA5 (ATP binding cassette subfamily A member 5)
- ABCA6 (ATP binding cassette subfamily A member 6)
- ADAMTS7 (ADAM metallopeptidase with thrombospondin type 1 motif 7)
- ANKRA2 (ankyrin repeat family A member 2)
- AQP1 (aquaporin 1 (Colton blood group))
- AURKA (aurora kinase A)
- BIN1 (bridging integrator 1)
- BZW1 (basic leucine zipper and W2 domains 1)
- CALU (calumenin)
- CD4 (CD4 molecule)
- CHMP4A (charged multivesicular body protein 4A)
- CPNE6 (copine 6)
- CTRB2 (chymotrypsinogen B2)
- DSN1 (DSN1 component of MIS12 kinetochore complex)
- DYRK1B (dual specificity tyrosine phosphorylation regulated kinase 1B)
- FKBP4 (FKBP prolyl isomerase 4)
- GGA2 (golgi associated, gamma adaptin ear containing, ARF binding protein 2)
- GUF1 (GTP binding elongation factor GUF1)
- HEXIM1 (HEXIM P-TEFb complex subunit 1)
- HSD17B2 (hydroxysteroid 17-beta dehydrogenase 2)
- KLHL35 (kelch like family member 35)
- LIPA (lipase A, lysosomal acid type)
- MAPKAPK2 (MAPK activated protein kinase 2)
- MPC2 (mitochondrial pyruvate carrier 2)
- MPZL1 (myelin protein zero like 1)
- NCK2 (NCK adaptor protein 2)
- NFIL3 (nuclear factor, interleukin 3 regulated)
- OAT (ornithine aminotransferase)
- PPP2R5D (protein phosphatase 2 regulatory subunit B'delta)
- RECK (reversion inducing cysteine rich protein with kazal motifs)
- TIAM1 (TIAM Rac1 associated GEF 1)

Down-regulated or lower (34):
- ABCC6 (ATP binding cassette subfamily C member 6)
- AGK (acylglycerol kinase)
- ANK2 (ankyrin 2)
- C1orf56 (chromosome 1 open reading frame 56)
- CACNB1 (calcium voltage-gated channel auxiliary subunit beta 1)
- CBLL1 (Cbl proto-oncogene like 1)
- CCKBR (cholecystokinin B receptor)
- CD47 (CD47 molecule)
- CGREF1 (cell growth regulator with EF-hand domain 1)
- CHN2 (chimerin 2)
- CLEC4A (C-type lectin domain family 4 member A)
- CLN8 (CLN8 transmembrane ER and ERGIC protein)
- CNOT8 (CCR4-NOT transcription complex subunit 8)
- COPS7B (COP9 signalosome subunit 7B)
- COPZ1 (coat protein complex I subunit zeta 1)
- CTAG2 (cancer/testis antigen 2)
- CYP51A1 (cytochrome P450 family 51 subfamily A member 1)
- DPM3 (dolichyl-phosphate mannosyltransferase subunit 3, regulatory)
- DTX2 (deltex E3 ubiquitin ligase 2)
- EXT1 (exostosin glycosyltransferase 1)
- G6PC2 (glucose-6-phosphatase catalytic subunit 2)
- GCAT (glycine C-acetyltransferase)
- GNG5 (G protein subunit gamma 5)
- HNF4A (hepatocyte nuclear factor 4 alpha)
- KIFBP (kinesin family binding protein)
- LINC00115 (long independently transcribed non-coding RNA 115)
- NUDT7 (nudix hydrolase 7)
- PLEKHH3 (pleckstrin homology, MyTH4 and FERM domain containing H3)
- PMVK (phosphomevalonate kinase)
- PRB1 (proline rich protein BstNI subfamily 1)
- RAP2A (RAP2A, member of RAS oncogene family)
- SOX4 (SRY-box transcription factor 4)
- SYNGR3 (synaptogyrin 3)
- TP53BP1 (tumor protein p53 binding protein 1)
